# CPC004 HA1E 24H-cyclosporine-10.0

Organism: Homo sapiens
Source: Enrichr library LINCS L1000 Chem Pert
Set type: genes differentially expressed after treatment with a drug or compound
Resource: https://clue.io/

Up-regulated or higher (40):
- ANKRD12 (ankyrin repeat domain 12)
- CYP2W1 (cytochrome P450 family 2 subfamily W member 1)
- BMP8A (bone morphogenetic protein 8a)
- ZSWIM1 (zinc finger SWIM-type containing 1)
- GABRR2 (gamma-aminobutyric acid type A receptor subunit rho2)
- CLEC16A (C-type lectin domain containing 16A)
- DPT (dermatopontin)
- ATXN7L1 (ataxin 7 like 1)
- ASRGL1 (asparaginase and isoaspartyl peptidase 1)
- FZD9 (frizzled class receptor 9)
- ZNF862 (zinc finger protein 862)
- POU5F1P4 (POU class 5 homeobox 1 pseudogene 4)
- CYP2J2 (cytochrome P450 family 2 subfamily J member 2)
- CPA4 (carboxypeptidase A4)
- CTF1 (cardiotrophin 1)
- CREM (cAMP responsive element modulator)
- CD81 (CD81 molecule)
- GYS1 (glycogen synthase 1)
- MAIP1 (matrix AAA peptidase interacting protein 1)
- MNAT1 (MNAT1 component of CDK activating kinase)
- CD55 (CD55 molecule (Cromer blood group))
- GOLM1 (golgi membrane protein 1)
- DDR2 (discoidin domain receptor tyrosine kinase 2)
- CD40 (CD40 molecule)
- BAZ2B (bromodomain adjacent to zinc finger domain 2B)
- ALX3 (ALX homeobox 3)
- ADH5 (alcohol dehydrogenase 5 (class III), chi polypeptide)
- RBM15B (RNA binding motif protein 15B)
- AP1S2 (adaptor related protein complex 1 subunit sigma 2)
- ACSF2 (acyl-CoA synthetase family member 2)
- CDHR1 (cadherin related family member 1)
- EP300 (EP300 lysine acetyltransferase)
- ADD3 (adducin 3)
- ADCY2 (adenylate cyclase 2)
- CSF2RA (colony stimulating factor 2 receptor subunit alpha)
- HMG20B (high mobility group 20B)
- BNC2 (basonuclin zinc finger protein 2)
- BABAM2 (BRISC and BRCA1 A complex member 2)
- SNCA (synuclein alpha)
- MELK (maternal embryonic leucine zipper kinase)

Down-regulated or lower (43):
CD4 FAM131B ALDH7A1 IL16 BZW1 C6orf62 LHCGR CLTA STAMBP ALDH18A1 GNL2 NOTCH1 CCR1 BBS4 RMC1 XBP1 PREPL COLGALT2 COPS8 KRIT1 ASS1 MARS1 NPHS1 PLEKHH3 EHMT1
NPHP4 ASAP2 CDKN2D LHX1 SHTN1 ERAL1 GADD45B GMNN AKT1 DUSP7 GMFB GNB5 NAXD WWC2 FGFR3 CIZ1 C2CD2 COPS7B
